multiple sclerosis DOID-2377 human GSE38010 sample 738
Homo sapiens, Enrichr library Disease Perturbations from GEO

Study: GSE38010
Set type: genes differentially expressed in disease samples or models against controls
Resource: http://www.ncbi.nlm.nih.gov/geo/

Up-regulated or higher (309):
GABARAPL3, UBE2QL1, NDFIP1, SLC39A10, RALYL, SNAP91, ATP1A1, ELAVL2, PEBP1, LDHA, FKBP1B, KCNQ5, NCKAP1, HSP90AA1, RPL24, RNF6, CALM1, GRIA2, MDH1, WSB2, SNAP25, TERF2IP, PJA2, SYBU, NSF,
PNMA2, MOSMO, YWHAB, WDR47, CHN1, NPAS4, CAMK2N1, ZBTB18, PSD3, STMN3, CAMTA1, WDR82, RTN1, BLCAP, GPRASP1, SNX10, INA, TUBA4A, RPH3A, SERPINI1, RGPD8, CAMK1D, GNG3, NARS1, DNM1L,
THRB, VSNL1, KCNB1, HPCAL1, LDB2, PEG3, RTN4, NPTX1, CABP1, CCT8, ACSL3, BEX1, NDUFA5, UCHL1, TCF4, MEG3, PIK3R1, NGRN, SCN2A, NUAK1, IPCEF1, ELAVL4, HSPH1, MAST3, CPLX1,
RAP2A, CHGA, EIF1B, SCN3B, KLHL2, YWHAZ, FGF13, MICU3, EGR3, PHYHIP, SV2B, GAP43, ATCAY, CAMSAP2, ANKRD20A9P, HIF1A, HNRNPUL2-BSCL2, PRKCB, ENC1, UQCRH, OIP5-AS1, DYNLT3, RGS2, NAP1L3, NAP1L2,
ZNF365, DIRAS2, RFPL1S, FBXW7, BSCL2, TSPAN7, WASF1, COX7A2, CISD1, SNN, NPTN, CRACDL, CBX6, SYNGR3, MT-CO1, GPRASP2, C1orf216, TFRC, GABRA1, MLLT11, TRIM37, EEF1A2, ATP5F1E, ATL1, NEFL,
SPARCL1, SNURF, SYT1, FOXG1, SUB1, SYT4, NDUFB8, MT-CO3, AP3S1, PI4KAP2, GABRB1, CAMK2B, PAK3, ARL6IP1, LOC728825, MAPK6, LZTS3, NAP1L5, ATP2B1, ATP5MK, PRKACB, UBR3, PCDH8, SLC1A3, ATP6V1G2,
MT-ND4, MATR3, MYH10, KIF5C, FAM217B, BASP1, CYCS, CXCL14, CELF4, RNF11, PCSK1N, KIAA0513, FAM171B, ZBTB16, NEFM, NRXN1, HOMER1, FBXL16, SATB1, JPH4, COPG2IT1, TMSB10, ARF3, VDAC3, RGS4,
RAP1GAP2, GABRB2, GPR158, SLC17A7, COX4I1, PPP3CA, TSC22D1, DDN, AMPH, THY1, CACNA2D1, MIAT, RPL17, GABRG2, DNM1, RAPGEF4, SLC1A2, NSMF, TMEM130, CCK, H2AZ1, PACSIN1, NRN1, NDUFS5, BEX2,
FAM3C, LOC285812, CA11, RUNDC3A, CYFIP2, GFOD1, RPS7, MEF2C, TAGLN3, GPM6A, RPSA, GABBR1, TMEM178A, SNPH, SV2A, TCEAL2, ISCU, TTC3, SNCB, ENO2, PPP3CB, MYCBP2, BTBD8, GABBR2, SLC12A5,
TUBB2B, STXBP1, ADCY1, COX6C, SOWAHA, CLSTN1, MT2A, CDK5R1, C1orf115, SEPTIN3, JPH3, CNRIP1, UBQLN2, GAD1, DDX24, CAP2, KCNAB2, TSPAN13, COXFA4, RIMS3, PDP1, PRKAR2B, MT-ND3, GNAS, TOMM20,
PCDH7, STMN2, NELL2, ELMOD1, SYT13, MT3, EIF4A2, YWHAG, SHANK3, SCG5, COX6A1, DKK3, NRCAM, LOC100505759, ATP5MJ, CYP46A1, TSPYL1, ARNT2, MAP1A, TSPYL4, OLFM1, CLTC, NRGN, SLC9A6, RBFOX1,
TUBB3, CDIPT, PRKCZ, PNMA8A, RBFOX3, ATP1B1, RASGEF1A, NAPB, SH3GL2, ETNPPL, FKBP3, HPRT1, CHL1, USP11, BEX5, SYNPR, LDHB, PDXP, AK5, MAP1B, AP2M1, NPTXR, MOAP1, MT-ND2, SMIM10L2B,
CRYM, MAP2, EFR3A, ABAT, REEP5, RCAN2, ARHGEF3, PARK7, BEX3

Down-regulated or lower (291):
ABCA2, ACO2, ACTB, ACTG1, ADIPOR2, AGT, AIF1L, ANLN, ANP32B, ANXA5, APLP1, APOD, APOE, ARRDC4, ASPA, B2M, BIN1, BOK, C1orf198, C3, C4A, CA2, CAPN3, CARNS1, CAT,
CBR1, CD63, CD74, CD81, CD9, CD99, CDK18, CDK2AP1, CDKN1C, CERCAM, CERS2, CLDN11, CLDND1, CMTM5, CNDP1, CNP, CNTN2, COL4A5, COLCA1, CPNE2, CPOX, CRYAB, CSF1R, CSRP1, CTSH,
CX3CR1, CYFIP1, DAAM2, DAD1, DAZAP2, DBNDD2, DDR1, DENND5A, DHCR24, DNER, DPYSL2, DYNC1I2, EDIL3, EEF1A1, EEF1A1P9, EEF1G, EFHD1, EIF1, EIF4H, ELOVL1, ENO1, ENPP2, ERBB3, ERMN, FA2H,
FAM107B, FAU, FBXO7, FEZ1, FGF1, FIS1, FOS, FTH1, FTH1P5, FTL, GABARAP, GABARAPL2, GAPDH, GATM, GFAP, GLDN, GLTP, GOLGA7, GPM6B, GPR37, GPRC5B, GRM3, GSN, H3-3B, H3P6,
HADHB, HBA1, HHATL, HIPK2, HLA-A, HLA-B, HLA-C, HLA-DPA1, HLA-DRA, HLA-DRB1, HLA-DRB3, HMGN2, HNRNPA1P10, HNRNPK, HSP90AB1, HSPA1A, HSPA1B, HSPA2, HSPB8, HTRA1, HUWE1, ID1, IGFBP7, INPP1, ITM2B,
JAM3, KLK6, LAMP1, LAMP2, LANCL1, LAPTM5, LDB3, LGALS1, LGALS3BP, LHPP, LIPA, LITAF, LMTK1, LOC100190986, LOC100506725, LPAR1, MAG, MAL, MAP4K4, MAP7D1, MAPRE2, MARCKSL1, MBP, MIR1244-3, MOBP,
MOG, MTURN, MTUS1, MYLK, MYRF, NBPF15, NDRG1, NDRG2, NEAT1, NKX2-2, NPC2, OLIG1, OPALIN, PAIP2B, PAPSS1, PAQR6, PAQR8, PCBP1, PCBP4, PEA15, PHC2, PHGDH, PHLPP1, PIK3C2B, PIP4K2A,
PLAAT3, PLEKHB1, PLEKHH1, PLLP, PLOD3, PLP1, PLXNB1, PMP22, PNRC1, PPP1R14A, PRDX1, PRDX6, PREX1, PRR18, PSAP, PSAT1, PTGDS, PTGES3, PTMA, PTP4A2, PTTG1IP, PXK, QDPR, RAPGEF5, RASSF2,
RHOA, RHOB, RHOG, RHOU, RNASE1, RPL11, RPL12, RPL13A, RPL13AP6, RPL18AP3, RPL19, RPL28, RPL3, RPL30, RPL41, RPL8, RPLP1, RPLP2, RPS11, RPS12, RPS13, RPS15A, RPS16, RPS18, RPS19,
RPS2, RPS27, RPS29, RPS3, RPS9, S100B, SCARB2, SCD, SELENOP, SELENOW, SEMA4D, SEPTIN4, SEPTIN8, SERINC5, SERPINF1, SGK1, SH3GL3, SLAIN1, SLC25A3, SLC31A2, SLC44A1, SNHG32, SORT1, SOX10, SOX8,
SPARC, SPCS2P4, SPOCK1, SPP1, SUN2, SYPL1, TALDO1, TBCB, TF, THBS2, TIMP2, TJP2, TM9SF2, TMBIM6, TMEM125, TMEM165, TMEM230, TMEM258, TMEM59, TMEM98, TMSB4X, TP53INP2, TPPP3, TPT1, TTR,
TTYH2, TUBA1A, TUBA1B, TUBA1C, TUBB4A, TXNIP, UBA52, UGT8, USP54, VAMP3, VIM, YBX1, YWHAQ, ZCCHC24, ZDHHC9, ZNF536
